Organism: Homo sapiens
Source: Enrichr library LINCS L1000 Chem Pert
Set type: genes differentially expressed after treatment with a drug or compound
Resource: https://clue.io/

Up-regulated or higher (64):
- ACSF2 (acyl-CoA synthetase family member 2)
- ADH5 (alcohol dehydrogenase 5 (class III), chi polypeptide)
- AMZ2 (archaelysin family metallopeptidase 2)
- AP2S1 (adaptor related protein complex 2 subunit sigma 1)
- APOE (apolipoprotein E)
- ARHGAP12 (Rho GTPase activating protein 12)
- ASRGL1 (asparaginase and isoaspartyl peptidase 1)
- ATP6V1E1 (ATPase H+ transporting V1 subunit E1)
- AURKA (aurora kinase A)
- BEX4 (brain expressed X-linked 4)
- BSPRY (B-box and SPRY domain containing)
- C11orf71 (chromosome 11 open reading frame 71)
- C5 (complement C5)
- CCDC22 (CCC complex scaffolding subunit CCDC22)
- CCDC59 (coiled-coil domain containing 59)
- CCL25 (C-C motif chemokine ligand 25)
- CDHR1 (cadherin related family member 1)
- DAZAP2 (DAZ associated protein 2)
- DICER1 (dicer 1, ribonuclease III)
- DR1 (down-regulator of transcription 1)
- ELAC2 (elaC ribonuclease Z 2)
- ELAVL1 (ELAV like RNA binding protein 1)
- ERLIN1 (ER lipid raft associated 1)
- FOXC2 (forkhead box C2)
- HOMER2 (homer scaffold protein 2)
- HSP90B1 (heat shock protein 90 beta family member 1)
- HSPH1 (heat shock protein family H (Hsp110) member 1)
- IFNA2 (interferon alpha 2)
- IGHM (immunoglobulin heavy constant mu)
- INVS (inversin)
- ITGB3 (integrin subunit beta 3)
- KERA (keratocan)
- LCN2 (lipocalin 2)
- LLPH (LLP homolog, long-term synaptic facilitation factor)
- MAB21L1 (mab-21 like 1)
- MAP4K5 (mitogen-activated protein kinase kinase kinase kinase 5)
- MELK (maternal embryonic leucine zipper kinase)
- MVB12B (multivesicular body subunit 12B)
- NR0B1 (nuclear receptor subfamily 0 group B member 1)
- NR0B2 (nuclear receptor subfamily 0 group B member 2)
- NREP (neuronal regeneration related protein)
- NRP2 (neuropilin 2)
- OLFML2B (olfactomedin like 2B)
- PDLIM4 (PDZ and LIM domain 4)
- PHGDH (phosphoglycerate dehydrogenase)
- PLXDC1 (plexin domain containing 1)
- PNOC (prepronociceptin)
- POLG2 (DNA polymerase gamma 2, accessory subunit)
- PPP1R9A (protein phosphatase 1 regulatory subunit 9A)
- PTK2B (protein tyrosine kinase 2 beta)
- RBM42 (RNA binding motif protein 42)
- RFX1 (regulatory factor X1)
- RNF34 (ring finger protein 34)
- RTN3 (reticulon 3)
- SLC38A6 (solute carrier family 38 member 6)
- SNCA (synuclein alpha)
- SYNGR3 (synaptogyrin 3)
- TCP10L3 (t-complex 10 like 3 (pseudogene))
- UBE2C (ubiquitin conjugating enzyme E2 C)
- UBE3B (ubiquitin protein ligase E3B)
- UBQLN2 (ubiquilin 2)
- UTP25 (UTP25 small subunit processome component)
- WASHC3 (WASH complex subunit 3)
- ZNF821 (zinc finger protein 821)

Down-regulated or lower (56):
ABCB6, ACAA2, ACSBG1, ADO, AKT1, ALDH7A1, ARHGEF17, ASIC2, ATP5MJ, BAIAP2, BPIFA1, CACNA1I, CACNB1, CALM1, CAPNS1, CCDC33, CCL8, CD164, CD47, CDC42BPA, CDK1, CDKN2D, COMT, COPB2, CSPG4,
DCAF8, EBP, EGFR, EIF4G1, EYA2, FAM50A, FDFT1, FOXG1, GAPDH, GRB10, HERC5, HLA-DMA, HTR3A, IREB2, IRF1, LINC01565, MAP2K7, NPRL2, OXCT1, PCM1, POP4, PPIL2, PSMG1, PTPN1, RAC2,
REEP4, SERPINA6, SLC75A1, STAMBP, TLE6, TPD52L2

Gene set: CPC017 A375 6H-mg-132-10.0
